# Hydroxyfasudil_NCI-H2030

Organism: Homo sapiens
Source: Harmonizome dataset Tahoe Therapeutics Tahoe 100M Perturbation Atlas
Set type: drug perturbation
Association: gene-drug perturbation associations by differential expression of gene following drug perturbation
Measurement: gene expression by RNA-seq

Hydroxyfasudil perturbation in NCI-H2030 cell line (Tahoe Therapeutics)

Increased expression (100):
- HSP90AB1 (heat shock protein 90 alpha family class B member 1)
- AKAP12 (A-kinase anchoring protein 12)
- HSP90AA1 (heat shock protein 90 alpha family class A member 1)
- SMOC1 (SPARC related modular calcium binding 1)
- KTN1 (kinectin 1)
- RPS12 (ribosomal protein S12)
- GBE1 (1,4-alpha-glucan branching enzyme 1)
- PITPNC1 (phosphatidylinositol transfer protein cytoplasmic 1)
- SAMD4A (sterile alpha motif domain containing 4A)
- HIVEP2 (HIVEP zinc finger 2)
- DOCK5 (dedicator of cytokinesis 5)
- IGFBP3 (insulin like growth factor binding protein 3)
- RPL37A (ribosomal protein L37a)
- APLP2 (amyloid beta precursor like protein 2)
- KYNU (kynureninase)
- DOCK4 (dedicator of cytokinesis 4)
- PDE4D (phosphodiesterase 4D)
- EGFR (epidermal growth factor receptor)
- HLA-A (major histocompatibility complex, class I, A)
- SVIL (supervillin)
- FLNB (filamin B)
- RPS6 (ribosomal protein S6)
- TPM3 (tropomyosin 3)
- ZSWIM6 (zinc finger SWIM-type containing 6)
- MYOF (myoferlin)
- RB1CC1 (RB1 inducible coiled-coil 1)
- PRRC2C (proline rich coiled-coil 2C)
- VIM (vimentin)
- KIAA0319 (KIAA0319)
- STC1 (stanniocalcin 1)
- MSN (moesin)
- PPP3CA (protein phosphatase 3 catalytic subunit alpha)
- EEF2 (eukaryotic translation elongation factor 2)
- HSPA8 (heat shock protein family A (Hsp70) member 8)
- FMNL2 (formin like 2)
- RPS8 (ribosomal protein S8)
- HLA-B (major histocompatibility complex, class I, B)
- TIMP1 (TIMP metallopeptidase inhibitor 1)
- PHLDB2 (pleckstrin homology like domain family B member 2)
- AGAP1 (ArfGAP with GTPase domain, ankyrin repeat and PH domain 1)
- ZBTB20 (zinc finger and BTB domain containing 20)
- ANGPTL4 (angiopoietin like 4)
- CD44 (CD44 molecule (IN blood group))
- ANKRD11 (ankyrin repeat domain 11)
- BASP1 (brain abundant membrane attached signal protein 1)
- MYL6 (myosin light chain 6)
- BNIP3L (BCL2 interacting protein 3 like)
- GOLGA4 (golgin A4)
- MACF1 (microtubule actin crosslinking factor 1)
- MYH9 (myosin heavy chain 9)
- PTPRM (protein tyrosine phosphatase receptor type M)
- ARHGAP26 (Rho GTPase activating protein 26)
- CMIP (c-Maf inducing protein)
- AKAP13 (A-kinase anchoring protein 13)
- RPS3 (ribosomal protein S3)
- ITGA2 (integrin subunit alpha 2)
- B2M (beta-2-microglobulin)
- ANKRD12 (ankyrin repeat domain 12)
- RPS17 (ribosomal protein S17)
- FTH1 (ferritin heavy chain 1)
- RPL3 (ribosomal protein L3)
- CALM1 (calmodulin 1)
- KCNMA1 (potassium calcium-activated channel subfamily M alpha 1)
- EIF3A (eukaryotic translation initiation factor 3 subunit A)
- THSD4 (thrombospondin type 1 domain containing 4)
- ITSN2 (intersectin 2)
- ANO6 (anoctamin 6)
- HNRNPA1 (heterogeneous nuclear ribonucleoprotein A1)
- FNDC3B (fibronectin type III domain containing 3B)
- EDIL3 (EGF like and discoidin domains 3)
- GLIS3 (GLIS family zinc finger 3)
- EPAS1 (endothelial PAS domain protein 1)
- TBC1D8 (TBC1 domain family member 8)
- LOC102724023 (glutamine amidotransferase class 1 domain containing 3B)
- MT2A (metallothionein 2A)
- AKAP9 (A-kinase anchoring protein 9)
- DIAPH1 (diaphanous related formin 1)
- PYGL (glycogen phosphorylase L)
- IFIT2 (interferon induced protein with tetratricopeptide repeats 2)
- CDCP1 (CUB domain containing protein 1)
- KDM2A (lysine demethylase 2A)
- PPFIBP1 (PPFIB scaffold protein 1)
- DNAJC5 (DnaJ heat shock protein family (Hsp40) member C5)
- ATXN1 (ataxin 1)
- DHRS7 (dehydrogenase/reductase 7)
- PPP1R15A (protein phosphatase 1 regulatory subunit 15A)
- NEBL (nebulette)
- UBC (ubiquitin C)
- FOS (Fos proto-oncogene, AP-1 transcription factor subunit)
- MGAT5 (alpha-1,6-mannosylglycoprotein 6-beta-N-acetylglucosaminyltransferase)
- USP36 (ubiquitin specific peptidase 36)
- TMF1 (TATA element modulatory factor 1)
- EHBP1 (EH domain binding protein 1)
- MAP7 (microtubule associated protein 7)
- KIF13A (kinesin family member 13A)
- HSPA1A (heat shock protein family A (Hsp70) member 1A)
- EXOC6B (exocyst complex component 6B)
- MYO1E (myosin IE)
- MAP4K4 (mitogen-activated protein kinase kinase kinase kinase 4)
- AXL (AXL receptor tyrosine kinase)

Decreased expression (100):
GAPDH HSPA5 TMSB10 TXNRD1 TFPI2 FTL TM4SF1 GRAMD1B PTMA RBM39 HNRNPA2B1 ACTG1 ERO1A IGF2 RPL35A RAD21 RTN4 FUS EIF3H RPS21 TOP2A BIRC3 RPL4 NAMPT KHDC4
WDR43 CYP1B1 ECT2 NQO1 ITGB1 MYL12B MARCHF6 YBX3 NOP58 USP3 MKLN1 SEMA3A RPL8 RPS24 S100A10 IER3 MORF4L1 ANLN PABPC1 S100A6 PPP2R2A RPS5 ZNF292 PSMD14 RPLP1
YWHAZ TMEM123 RAB1A CALM2 HNRNPU KPNB1 ADGRG6 KDM3A MIS18BP1 SLC7A11 GNAS CXCL8 TUBB ANXA2 GNB1 HMGB1 HIF1A ZFAND3 HSP90B1 RPL19 RFWD3 FBXO11 WTAP DENND4A PKM
QKI TPX2 CYRIB YBX1 PTP4A1 NUCKS1 TFRC TPT1 AHR SLC38A1 PDLIM5 RPL6 LANCL1 EWSR1 TUBA1B NHSL1 YWHAE RHEB RPL38 XRCC5 NPR2 NCOA7 RPS23 GOLT1B KHDRBS1
